Organism: Homo sapiens
Source: Enrichr library LINCS L1000 Chem Pert Consensus Sigs
Set type: genes differentially expressed after treatment with a drug or compound
Resource: https://maayanlab.cloud/sigcom-lincs/#/Download

Up-regulated or higher (245):
ACAA1, ACAD8, ACKR3, ACOX3, ACSL1, ADGRF5, ADGRG6, ADNP2, AGRN, ALCAM, ALDH2, ALOX5, ANKRD27, ANO1, ANOS1, ANXA9, AP3D1, AP3S1, APBB2, APOC1, AQP9, ARHGAP29, ARHGAP32, ARHGDIB, ASPN,
ATP10D, ATP13A3, ATP6V0E2, BASP1, BCL2L2, BHLHE41, BID, BLNK, BMP4, BSPRY, CA2, CADPS2, CALML5, CALR, CAPG, CCDC86, CCP110, CD36, CD40, CD58, CDK14, CDKN1C, CEBPA, CENPU, CFD,
CFH, CHI3L1, CHSY1, CLCA2, CLIC3, CLIC4, CLPX, COPG1, COXFA4L2, CRYBG1, CSF2RB, CST6, CSTA, CTSH, CXCL10, CXCL9, CYB5R2, CYP2E1, DHRS2, DMD, DMXL2, DNAJB6, DRAM1, DSE, DTX4,
E2F8, EFR3A, EIF5A, EPB41L1, EPB41L4B, EXOSC4, FABP5, FABP7, FBP1, FBXW7, FCER1A, FEN1, FGFR3, FGL2, FLT1, FLT3, FMO3, FNDC3B, FOSL2, FOXE1, GABRP, GATM, GC, GCA, GDF15,
GOLGA8A, GRB14, GREM1, HBB, HCK, HEBP2, HHEX, HK2, HLA-DQA1, HMG20B, HNRNPL, HOOK2, HOXC6, HSD11B1, ID2, IFI30, IFNGR1, IL1RN, IMP3, INSIG2, IRS1, KCNJ16, KCNN4, KIF20A, KLHL9,
KMO, KRT17, KRT18, KRT7, LBP, LIMCH1, LMNB2, LMO2, LONP1, LSM5, LUC7L2, LY75, LYZ, MAGEA3, MAGEA4, MAGEA6, MAGI1, MAP3K7CL, MAPKAPK3, MBOAT7, MCCC1, MCM5, MDFIC, MET, MEX3D,
MFAP3L, MICALL1, MMP12, MMP7, MNDA, MSL1, MYB, MYBPC1, MYL9, MYOF, NCF2, NCK1, NFE2L3, NMI, NMU, NUSAP1, OBSL1, OLFML2A, ORC1, PAN2, PBX3, PCLAF, PDE1A, PDZK1, PIEZO1,
PLAAT3, PLEK, PLK2, PLPP2, PLXND1, PMM2, PODXL, POLR2E, POLR2I, PPFIBP2, PPL, PPP1R13L, PPP1R3C, PRC1, PRKAR2B, PROM1, PRP4K, PSMB2, PSMD2, PSMD5, PTK2, PWP1, RAPGEF5, RBM26, RGS5,
RTN1, RTN2, RUFY3, S100A7, S100A8, SERPINB5, SERPINB9, SIRPA, SKP2, SLC12A8, SLC19A2, SLC2A1, SLC2A10, SLC31A2, SLC75A1, SMCO4, SNX10, SPOCK1, SRD5A1, SRSF4, SSR3, STAR, STC1, STEAP3, SUB1,
SULT1C2, SUPV3L1, TACSTD2, TBC1D9, TCN1, TFRC, TGM2, THBD, TIMM13, TM9SF3, TMEM45A, TMPO, TNFAIP2, TNFSF10, TNNC1, TPD52L1, TRIP6, TSPYL5, TYMP, WDR41

Down-regulated or lower (246):
ABCB1, ABCG2, ADD3, ADIRF, AIDA, AKR1C1, AKR1C2, ALDH1A3, ALDH3A2, ANXA6, AOC1, APBA2, APOA1, APOD, AQP3, AREG, ARL6IP5, ASRGL1, AUTS2, BCHE, BPHL, BTG3, BTNL8, CA12, CAPN2,
CAPZB, CD177, CD2, CD3D, CD52, CD69, CD99, CDC20, CDH17, CEACAM1, CEACAM5, CEACAM6, CFI, CHFR, CHGB, CHL1, CHMP4A, CKS2, CLCA1, COA3, COCH, COG2, COL6A2, COL6A3, COLEC12,
CRELD2, CXCL1, CXCL14, CXCL2, CXCL3, DDIT4, DEFA4, DEFA5, DEFA6, DMBT1, DNAJB1, DPEP1, EGR3, EIF4A3, EMP1, EPAS1, ESR1, EYA1, F13A1, F2R, FABP1, FAM107A, FAM171A1, FAXDC2, FBLN5,
FCGBP, FCMR, FRMD4B, FSD1, FZD10, GAS6, GCH1, GEM, GLDC, GLG1, GMPR, GNG4, GPM6B, GPX3, GSTA4, GUCA2A, GUK1, GYPC, HAS2, HMGB3, HPGD, HSD11B2, HSP90AA1, ID4, IGF1R,
IGFBP2, IL13RA2, IL6R, IL6ST, IL7R, IMPDH2, IRF7, ITGA6, ITPKB, JAM3, KDM6B, KLF5, KLF9, KLHL21, KLK11, KLK5, KLRB1, KMT5B, LAPTM4B, LCN2, LEF1, LGALS3, LGALS4, LIF, LPAR1,
LTB, LYPD1, MAF, MAFB, MAFF, MDK, MEIS1, MEIS2, MEP1A, MFHAS1, MMD, MRPS16, MSLN, MUC16, MUC2, MYLIP, MYLK, NMRK1, NPTX2, NR0B1, NR4A2, NSG1, NT5E, NUDT11, OLFM4,
PCK1, PCOLCE, PCSK1N, PDE4D, PDGFRA, PENK, PLTP, PNMA1, PPP3CB, PRDX4, PRKCQ, PTCH1, PTGDS, PTGER2, PTN, PTPRCAP, PTX3, PYGB, RAP2A, RBL2, RBM34, RBM38, REC8, RGCC, RGL1,
RHOB, RHOC, RNASE1, RNF167, S100A10, S100A6, SARAF, SCGB2A1, SELENOP, SEMA3A, SERPINA5, SERPINE2, SERPINF1, SFRP1, SFRP4, SI, SKAP1, SLC25A6, SLC26A2, SLC26A3, SLC2A3, SLCO2B1, SLIT2, SOX17, SPINK4,
SPOCK2, SPON1, SPRY1, SPRY2, SRPX, ST6GAL1, STK10, STOM, STX8, SUCLG2, SUSD5, TENT5A, TEX10, TFF3, TFPI2, TGFBR2, TGFBR3, THBS4, TIMP3, TM4SF20, TMEM106B, TMOD1, TNFAIP3, TOB1, TOMM20,
TOX, TSPAN7, TUBB2B, TXNIP, UGCG, UPP1, VIL1, VPS28, VSIG4, VWA5A, WSB1, WT1, ZBTB10, ZBTB38, ZC3HAV1, ZFP36L1, ZG16, ZNF331, ZNF423, ZNF586, ZNF91

Gene list: Norketamine
